# ticlopidine-1475

Organism: Homo sapiens
Source: Harmonizome dataset CMAP Signatures of Differentially Expressed Genes for Small Molecules
Set type: small molecule perturbation
Association: gene-small molecule associations by differential expression of gene following small molecule perturbation
Measurement: gene expression by microarray

Increased expression (100):
- ADGRB1 (adhesion G protein-coupled receptor B1)
- APOC1 (apolipoprotein C1)
- AREG (amphiregulin)
- ATF3 (activating transcription factor 3)
- BCKDHB (branched chain keto acid dehydrogenase E1 subunit beta)
- BCL2L11 (BCL2 like 11)
- BHLHE40 (basic helix-loop-helix family member e40)
- C3 (complement C3)
- C5AR2 (complement C5a receptor 2)
- C8ORF60
- CCL5 (C-C motif chemokine ligand 5)
- CD55 (CD55 molecule (Cromer blood group))
- CDC42BPA (CDC42 binding protein kinase alpha)
- CEBPB (CCAAT enhancer binding protein beta)
- CEMIP (cell migration inducing hyaluronidase 1)
- CHAC1 (ChaC glutathione specific gamma-glutamylcyclotransferase 1)
- CHST8 (carbohydrate sulfotransferase 8)
- CLBA1 (clathrin binding box of aftiphilin containing 1)
- COL2A1 (collagen type II alpha 1 chain)
- DDIT3 (DNA damage inducible transcript 3)
- DDIT4 (DNA damage inducible transcript 4)
- DDX60 (DExD/H-box helicase 60)
- DLX2 (distal-less homeobox 2)
- DNM3 (dynamin 3)
- DNMT3A (DNA methyltransferase 3 alpha)
- DUSP1 (dual specificity phosphatase 1)
- EGR1 (early growth response 1)
- ETS2 (ETS proto-oncogene 2, transcription factor)
- FAM169A (family with sequence similarity 169 member A)
- FGF2 (fibroblast growth factor 2)
- FOXG1 (forkhead box G1)
- GADD45A (growth arrest and DNA damage inducible alpha)
- GADD45B (growth arrest and DNA damage inducible beta)
- GLYR1 (glyoxylate reductase 1 homolog)
- GMPR (guanosine monophosphate reductase)
- GNG3 (G protein subunit gamma 3)
- GPR176 (G protein-coupled receptor 176)
- H2BC11 (H2B clustered histone 11)
- HBEGF (heparin binding EGF like growth factor)
- HCFC1 (host cell factor C1)
- HERC5 (HECT and RLD domain containing E3 ubiquitin protein ligase 5)
- HMOX1 (heme oxygenase 1)
- HNRNPA3P1 (heterogeneous nuclear ribonucleoprotein A3 pseudogene 1)
- HOXC10 (homeobox C10)
- ICAM1 (intercellular adhesion molecule 1)
- IFIH1 (interferon induced with helicase C domain 1)
- IFIT1 (interferon induced protein with tetratricopeptide repeats 1)
- IFIT2 (interferon induced protein with tetratricopeptide repeats 2)
- IFIT3 (interferon induced protein with tetratricopeptide repeats 3)
- INHBE (inhibin subunit beta E)
- IRF1 (interferon regulatory factor 1)
- IRS2 (insulin receptor substrate 2)
- KATNB1 (katanin regulatory subunit B1)
- KCNAB1 (potassium voltage-gated channel subfamily A regulatory beta subunit 1)
- KLF4 (KLF transcription factor 4)
- LLGL1 (LLGL scribble cell polarity complex component 1)
- LRP6 (LDL receptor related protein 6)
- LYL1 (LYL1 basic helix-loop-helix family member)
- MAFF (MAF bZIP transcription factor F)
- MBD1 (methyl-CpG binding domain protein 1)
- MBD2 (methyl-CpG binding domain protein 2)
- MYRIP (myosin VIIA and Rab interacting protein)
- NAV2 (neuron navigator 2)
- NFIL3 (nuclear factor, interleukin 3 regulated)
- NFKBIA (NFKB inhibitor alpha)
- NOCT (nocturnin)
- OASL (2'-5'-oligoadenylate synthetase like)
- PDCD6 (programmed cell death 6)
- PER1 (period circadian regulator 1)
- PGR (progesterone receptor)
- PHF14 (PHD finger protein 14)
- PIK3IP1 (phosphoinositide-3-kinase interacting protein 1)
- PLA2G4C (phospholipase A2 group IVC)
- PLCD1 (phospholipase C delta 1)
- PLTP (phospholipid transfer protein)
- PMAIP1 (phorbol-12-myristate-13-acetate-induced protein 1)
- PODNL1 (podocan like 1)
- PPP1R15A (protein phosphatase 1 regulatory subunit 15A)
- PTPN11 (protein tyrosine phosphatase non-receptor type 11)
- RASSF1 (Ras association domain family member 1)
- RELB (RELB proto-oncogene, NF-kB subunit)
- RIGI (RNA sensor RIG-I)
- RNF170 (ring finger protein 170)
- RUNX1 (RUNX family transcription factor 1)
- SIGLEC8 (sialic acid binding Ig like lectin 8)
- SLC25A37 (solute carrier family 25 member 37)
- SLC7A11 (solute carrier family 7 member 11)
- SNCA (synuclein alpha)
- SPHK2 (sphingosine kinase 2)
- SRCAP (Snf2 related CREBBP activator protein)
- ST3GAL4 (ST3 beta-galactoside alpha-2,3-sialyltransferase 4)
- STK17B (serine/threonine kinase 17b)
- TAP2 (transporter 2, ATP binding cassette subfamily B member)
- TES (testin LIM domain protein)
- TNFAIP3 (TNF alpha induced protein 3)
- TRIB3 (tribbles pseudokinase 3)
- TRPV1 (transient receptor potential cation channel subfamily V member 1)
- UNC93B1 (unc-93B1 regulator of TLR signaling)
- VEGFA (vascular endothelial growth factor A)
- ZFP36 (ZFP36 zinc finger CCCH-type)

Decreased expression (97):
- ZNF34 (zinc finger protein 34)
- PLA2G3 (phospholipase A2 group III)
- UBQLN4 (ubiquilin 4)
- PLCXD1 (phosphatidylinositol specific phospholipase C X domain containing 1)
- ATP8B2 (ATPase phospholipid transporting 8B2)
- TLN1 (talin 1)
- VIPR1 (vasoactive intestinal peptide receptor 1)
- MFHAS1 (multifunctional ROCO family signaling regulator 1)
- SMPD2 (sphingomyelin phosphodiesterase 2)
- EOGT (EGF domain specific O-linked N-acetylglucosamine transferase)
- GRTP1 (growth hormone regulated TBC protein 1)
- EIF5A2 (eukaryotic translation initiation factor 5A2)
- GFPT2 (glutamine--fructose-6-phosphate transaminase 2)
- ZNF770 (zinc finger protein 770)
- SYCP2 (synaptonemal complex protein 2)
- SIRT6 (sirtuin 6)
- BPGM (bisphosphoglycerate mutase)
- ZCWPW1 (zinc finger CW-type and PWWP domain containing 1)
- ZNF423 (zinc finger protein 423)
- EFNA3 (ephrin A3)
- FLRT3 (fibronectin leucine rich transmembrane protein 3)
- DEF6 (DEF6 guanine nucleotide exchange factor)
- FSTL3 (follistatin like 3)
- ERN1 (endoplasmic reticulum to nucleus signaling 1)
- IL22 (interleukin 22)
- DZANK1 (double zinc ribbon and ankyrin repeat domains 1)
- TCTN2 (tectonic family member 2)
- CNGB3 (cyclic nucleotide gated channel subunit beta 3)
- PDK1 (pyruvate dehydrogenase kinase 1)
- FOXRED2 (FAD dependent oxidoreductase domain containing 2)
- ITPKB (inositol-trisphosphate 3-kinase B)
- LIN7A (lin-7 cell polarity scaffold A)
- GUCY1B2 (guanylate cyclase 1 soluble subunit beta 2 (pseudogene))
- SRD5A3 (steroid 5 alpha-reductase 3)
- GABRB2 (gamma-aminobutyric acid type A receptor subunit beta2)
- ARHGDIG (Rho GDP dissociation inhibitor gamma)
- GNG4 (G protein subunit gamma 4)
- FAAP24 (FA core complex associated protein 24)
- SLC68A1 (solute carrier family 68 member 1)
- ARHGAP4 (Rho GTPase activating protein 4)
- EGFL7 (EGF like domain multiple 7)
- TRAPPC14 (trafficking protein particle complex subunit 14)
- ARL15 (ARF like GTPase 15)
- CST6 (cystatin E/M)
- FBXL15 (F-box and leucine rich repeat protein 15)
- SLC4A8 (solute carrier family 4 member 8)
- STARD5 (StAR related lipid transfer domain containing 5)
- EGLN3 (egl-9 family hypoxia inducible factor 3)
- CAPN5 (calpain 5)
- ZNF254 (zinc finger protein 254)
- C21orf91 (chromosome 21 open reading frame 91)
- METTL16 (methyltransferase 16, RNA N6-adenosine)
- SLC66A2 (solute carrier family 66 member 2)
- ARHGEF10L (Rho guanine nucleotide exchange factor 10 like)
- SMARCD3 (SWI/SNF related BAF chromatin remodeling complex subunit D3)
- RAB8B (RAB8B, member RAS oncogene family)
- VEGFC (vascular endothelial growth factor C)
- ZKSCAN3 (zinc finger with KRAB and SCAN domains 3)
- PRKCE (protein kinase C epsilon)
- PCDHA9 (protocadherin alpha 9)
- SP1 (Sp1 transcription factor)
- BMAL2 (basic helix-loop-helix ARNT like 2)
- GNAZ (G protein subunit alpha z)
- CGREF1 (cell growth regulator with EF-hand domain 1)
- GSTCD (glutathione S-transferase C-terminal domain containing)
- RNPEPL1 (arginyl aminopeptidase like 1)
- SND1-IT1 (SND1 intronic transcript 1)
- PRR14L (proline rich 14 like)
- CLCN6 (Cl-/H+ antiporter 6)
- SLC7A9 (solute carrier family 7 member 9)
- RPAP1 (RNA polymerase II associated protein 1)
- SMCO4 (single-pass membrane protein with coiled-coil domains 4)
- SHARPIN (SHANK associated RH domain interactor)
- ALOX12P2 (arachidonate 12-lipoxygenase pseudogene 2)
- CTDP1 (CTD phosphatase 1)
- FBXO31 (F-box protein 31)
- SIL1 (SIL1 nucleotide exchange factor)
- CAPG (capping actin protein, gelsolin like)
- ADORA2B (adenosine A2b receptor)
- LOC730101 (uncharacterized LOC730101)
- POLH (DNA polymerase eta)
- FGD1 (FYVE, RhoGEF and PH domain containing 1)
- LOC390998
- TNK1 (tyrosine kinase non receptor 1)
- STAG3L1 (STAG3 cohesin complex component like 1 (pseudogene))
- RECQL4 (RecQ like helicase 4)
- FAM86C1P (family with sequence similarity 86 member C1, pseudogene)
- ZNF552 (zinc finger protein 552)
- R3HCC1L (R3H domain and coiled-coil containing 1 like)
- FBXL2 (F-box and leucine rich repeat protein 2)
- MTNAP1 (mitochondrial nucleoid associated protein 1)
- HTR1E (5-hydroxytryptamine receptor 1E)
- TRIM5 (tripartite motif containing 5)
- KLK5 (kallikrein related peptidase 5)
- PODXL2 (podocalyxin like 2)
- WLS (Wnt ligand secretion mediator)
- MAP6D1 (MAP6 domain containing 1)
